MW-STK33-4A
Homo sapiens, Enrichr library LINCS L1000 Chem Pert Consensus Sigs

Set type: genes differentially expressed after treatment with a drug or compound
Resource: https://maayanlab.cloud/sigcom-lincs/#/Download

Up-regulated or higher (247):
ABCC1, ABLIM1, ACP5, ACSL1, ACVR1, ADA2, ADAMDEC1, AHR, AKR1B10, AKR1C1, AKR1C2, AKR1C3, ALDH1A1, ALDH3A1, ALDH5A1, ANPEP, ANXA7, AQP1, ARL4A, ASRGL1, ASXL2, ATP2B1, ATP6V1D, ATP8B1, ATP9A,
AURKA, BCAS1, BEX1, C5AR1, C7, CCNA2, CCR1, CCR2, CD200, CDC25A, CDC25B, CDH2, CDS1, CENPB, CEP68, CHI3L1, CHL1, CLDN10, CLDN3, CLEC7A, CLU, COG7, COMT, COX7B, CPPED1,
CRISP3, CRNKL1, CST3, CYB5R1, CYBB, CYP4B1, CYTL1, DGKZ, DIRAS3, DLC1, DLK1, DNAJB1, DPYD, DYNC2LI1, ECHS1, EGF, EIF5A, ELF5, ELOVL2, EMP1, EMX2, ENPP1, EPCAM, EPHX1, EPN2,
EPS8, ERLIN2, EYA2, FAM131A, FCN1, FGF13, FGFR1, FGFR3, FGL2, FOSL1, FOXG1, FRY, FZD6, G6PD, GABRE, GAREM1, GDF15, GIMAP4, GIMAP6, GMPR, GNAS, GPRC5B, GPX2, GRB7, GREB1,
GSR, GSTO1, GTF2H3, GUCY1A1, HAMP, HLF, HMOX1, HSPA1A, HSPH1, IARS2, ID1, ID4, IGSF6, IL6R, IQCK, ISOC2, KCNF1, KEAP1, KIF14, KIF5B, KLK11, LDLRAD4, LEPROT, LGALS2, LGALS3,
LIMS1, LMO2, LPAR6, LRRC17, LSG1, LXN, LYPD1, LYZ, MAGEA3, MANSC1, MATN2, MAVS, ME1, MECOM, MED23, MEIS2, MERTK, MITF, MLF1, MNDA, MPPED2, MS4A6A, MSLN, MSMB, MUC16,
MUC4, MYCL, NCALD, NDRG2, NDUFB5, NEK2, NELL1, NMU, NPIPB3, NPL, NQO1, NR2F6, NSFL1C, NUBPL, NXT1, OAT, OXTR, PALMD, PAN2, PANK2, PAPSS2, PCK1, PGD, PHACTR2, PHLDA1,
PID1, PIP5K1B, PIPOX, PIR, PITX1, PKD2, PLAAT1, PLBD1, PLCB1, PLCB3, PLPBP, PLPP3, PRMT1, PROM1, PRR11, PRR7, PSMD2, PTGER2, PTPRN2, PTX3, PXMP2, RAD23B, RARRES1, REPIN1, RHOBTB1,
RIN2, RRS1, RTP4, RUFY3, SERPINA1, SERPINA5, SH3BP4, SLC22A4, SLC27A2, SLC38A6, SMAD1, SMS, TALDO1, TFEC, TFPI, TFRC, TIA1, TICAM1, TKT, TLE4, TLR5, TM9SF3, TMOD1, TNFSF10, TOX,
TRIB2, TSC22D1, TSPAN7, TSPO, TSPYL5, TUBB2A, TXNDC9, TXNRD1, UBE2S, UCHL1, UGCG, UGDH, UGT2B28, ZBTB20, ZNF160, ZNF185, ZNF264, ZNF512B, ZNF586, ZNF587, ZNF721, ZSCAN18

Down-regulated or lower (249):
DNM3, LRRC32, FGF1, CDK14, IL1A, MYO1B, GSTM3, GALNT10, RAB4A, MFAP2, STOM, CTSK, PNMA2, RHOF, ADIPOR2, CCNG2, CYP26B1, TBC1D9B, PLAAT3, POLR2J, CDK6, ADAM10, MRPS16, SCRN1, ITPR3,
MXRA5, NRN1, GPX3, CCL20, FBLN2, INSIG1, CAV1, TMBIM6, KLRK1, IFIT1, UAP1, DSP, BIRC3, CCN2, SKP1, IFITM1, NVL, GPRC5A, GZMA, PPFIA4, TPSB2, IGFBP3, FST, MFAP4, GBP1,
TNC, INSIG2, RNASE3, CAMK2N1, RAPGEF2, RPS6KA1, KRT14, PLPP1, CADM1, GPATCH8, PIP, MX1, PRELP, CD79A, HOXC10, STC2, COMP, SELENOP, SERPINB2, SETBP1, CANT1, ISG15, MMP3, ACTC1, TMEM106C,
SPINK1, PBX3, FRZB, SLC39A6, FBXO2, SIK1, ENO2, MRPL22, SCUBE2, LIMA1, ABHD6, DEPP1, KIF21B, RFX5, BTG1, PTCH1, IGFBP4, NKX2-1, YBX3, ATF4, LSM5, GAS1, RASIP1, PALLD, CHEK1,
FLG, SLIT3, GCHFR, STK26, PMP22, RCAN1, THBS2, IGSF1, CYP27B1, CLEC2B, TRPM4, ACLY, ISG20, COL5A2, MPZ, CHD7, CRLF1, COL11A1, CRISPLD2, FBXO11, SPON2, AZU1, FAP, LAP3, LAMB3,
PTP4A2, ITGA4, LAMB1, TIMP3, HILPDA, RHOB, RAB6A, STX1A, SERPING1, TSPAN13, BNIP3L, CRYAB, TMEM45A, SEL1L3, IGFBP2, TFF1, DNAJB9, PTBP3, SCGB2A2, BHLHE40, NAT1, POSTN, ICAM1, CALB1, PRKCZ,
JCHAIN, CXCL8, CASP7, FMOD, PPP2R5E, NFATC3, PGAM1, NUP85, PAK1, ZMIZ1, CLTB, FLNB, HOXC6, ANXA6, TCN1, CD8A, NREP, CYB5A, ELN, ITGAV, BMP2, KCNK12, TCP11L1, EFHD1, PTGES,
AIDA, STEAP1, LRRC15, LUM, JUNB, ANGPTL2, LTBP1, ZNF22, CGA, SSR4, SPAG4, AEBP1, FEZ1, VPREB3, S100A7, NARF, INHBA, TAGLN, ASS1, LEFTY1, SLC38A10, DDIT3, NDRG1, TPSAB1, VWA5A,
LIMCH1, PLP1, KRT17, DNAJC12, TNIP1, FERMT2, P4HA1, DIPK1A, TRAPPC3, DNAJB2, SFRP4, GADD45B, RARRES2, KIAA0753, TPD52, PMEPA1, ITPRID2, ALOX5AP, CSRP2, ADA, PARP8, THY1, NDUFB4, RPS4Y1, G0S2,
ZCCHC24, MZB1, SDC2, STMN2, LIPG, PTN, CLIC4, FKBP11, FBXO28, SULF1, LGALS1, STS, LAMP5, LAMC2, ITGB2, CALCA, SMYD3, NKG7, ARHGEF10, TXNIP, AFF1, TFF3, CSRP1, SLC2A3
